Gene set: Genes Up-Regulated In Expression In The Heart Of Mice Inducibly Expressing Celf1 For 12 H GSE56185
Species: Homo sapiens
Database: Enrichr library HDSigDB Human 2021
Study: GSE56185
Set type: gene signatures collected for Huntington's disease research
Resource: https://www.hdinhd.org/

Genes (272):
ACOT1 ACOT2 ACTL7A ADAM32 ADAMTS4 AKAP14 AMER1 ANGPT1 AP3S1 APOL1 APOL2 APOL3 APOL4 ARHGAP19 ARHGAP5 ATG3 ATP7B ATRX AUNIP BBX BCL2A1 CARNMT1 CBX1 CCDC18 CCDC190
CCDC88A CCNC CCR2 CD247 CELA2A CELA2B CELF1 CEPT1 CFHR1 CFHR2 CHMP1B CHMP1B2P CLMP CMC1 COL5A3 COLQ COPS2 COX20 COX7B CR2 CST9 CST9L CST9LP1 CUL3 CX3CR1
CYRIA DCUN1D1 DDX52 DDX60 DHX40 DIRAS1 DNAI3 DRC8 EEF1E1 EIF1 EIF1AX EIF1AY EIF5 ELOC ELP4 EOMES ERI2 ERLEC1 ESF1 ESX1 ETFRF1 EVI2B EXO5 EZH2 F8
FABP12 FABP2 FABP7 FAM111A FAR1 FAR2 FBN1 FYB1 FZD3 G2E3 GABRA3 GATA1 GIMAP7 GLIPR1L2 GMNN GNG11 GPHA2 GPR22 GPR34 GUF1 GYPA GYPB GYPE H1-1 HAAO
HAVCR2 HINT3 HLTF HOOK3 HPGDS HTR4 IFIT1 IFIT1B IL15 IL18 INPP4B IRX6 ITGA4 KBTBD3 LALBA LCP2 LIPF LNPEP LRRCC1 LYRM7 MCTS1 MED13 MEMO1 METTL14 MGA
MITD1 MIX23 MMD2 MMP14 MMP9 MPEG1 MTERF2 MYH3 MYT1L NAA15 NAE1 NCCRP1 NDC80 NDUFA5 NDUFS5 NEMF NEXN NFIL3 NIPAL4 NKAPD1 NOP58 NPAS2 OAS1 OFD1 OGN
OMD OR10H1 OR10H2 OR10H5 OR2V1 OR5M11 OSGIN2 PAIP2 PAPOLG PCDHB6 PDCD1 PDCD10 PHIP PIK3C2A PNRC2 POLR2K POT1 PPIL4 PRDM1 PRSS43P PSD2 PTCHD1 PTGES3 PTPN4 QRFPR
RAB11A RAB23 RABGAP1L RANBP2 RBBP8 RBIS RFESD RFK RGS18 RNF139 RPS27 S100A9 SARNP SAXO2 SEPTIN7 SERF2 SH2D5 SH3BGR SH3BGRL SKOR1 SLC22A8 SLC24A5 SLC25A40 SLC41A3 SLFN12
SLFN12L SLITRK4 SOX11 SP140 SP140L SPON2 SRGAP3 ST6GALNAC3 STRBP SUGCT SUZ12 SYCP2 SYCP3 SYTL2 TATDN1 TERT TFRC TGS1 TLR7 TM4SF20 TMEM125 TMEM161B TMEM167A TMX1 TMX3
TNFRSF11B TOMM7 TOP2B TRIM9 TSSK4 TUBA3C TUBA3D TUBB3 UBA6 UBE2D2 UBE2V2 UBE3A UFM1 UGP2 UQCRB USH2A WDR44 WSB1 XCR1 XPO1 ZCCHC12 ZCCHC18 ZCCHC7 ZFHX4 ZNF107
ZNF121 ZNF160 ZNF184 ZNF208 ZNF267 ZNF322 ZNF347 ZNF429 ZNF493 ZNF583 ZNF600 ZNF665 ZNF729 ZNF780A ZNF780B ZNF836 ZNF841 ZNF878 ZNF880 ZNF91 ZNF99 ZUP1
